Organism: Homo sapiens
Source: Enrichr library Sciplex Drug Perturbation Signatures 2025
Set type: genes differentially expressed after treatment with a drug or compound
Resource: https://jaspar.elixir.no/

Up-regulated or higher (498):
STAU1, ACIN1, MAP3K3, AARS1, SYTL2, FARS2, TMEM120B, ARFGEF2, MARCHF5, LMNB2, ATP5F1A, MRPS34, KTN1, PRSS23, PPM1D, MAST2, ATP1B3, ATG4D, CERS2, SELENOI, DICER1, ARIH1, DNAJC5, NPAS3, BAZ1A,
SMC6, TNRC18, SMG1, RGS22, DCAF5, RAB40C, UBE2E1, NANS, ILRUN, PTBP1, RPS6KB1, AUH, MARK3, DPM1, UGGT2, DMXL2, KDM5B, STAT5B, TMOD3, LTBP1, HP1BP3, UBR4, NR6A1, AP1M2, CTNND2,
ZFX, EAPP, AGFG1, DYNLRB1, PLEC, PLEKHF2, HNRNPLL, VPS53, DCDC2, ADAM17, RTN4, TINCR, MACROD2, SLC25A29, BID, NLK, PMM2, ACTN4, UGCG, FRMD3, MGST1, APPBP2, YY1, DSTN, ANKS1A,
TRRAP, ABCB10, CBL, THSD4, EEF1A2, PSEN1, SRPK2, MPG, ZNF451, GTF2I, SCAF4, DNASE2, GIGYF2, TMEM223, MARCHF7, CHST15, UBE2B, NPEPPS, GSN, SCD, WDR4, ATP6V0D1, SLTM, HSPB1, WIPI1,
CCSER2, RNF216, NBDY, SLC38A9, CAMKMT, DMWD, TLK2, TAOK3, NFAT5, CLIC3, KNL1, JMJD1C, NCOA3, ZSWIM7, ABR, PCSK7, STT3B, PSD3, HERC4, IGSF3, TRPM7, KRT19, CWF19L1, DCAF6, PSMB7,
LDLRAD4, TMEM63A, BIRC6, SEC16A, ZC3H8, PSME4, KIF2A, GIPC1, SLC7A6, MLXIP, POLR2J3, SP3, MAX, UBP1, DRG2, METTL16, RUNX1, RMND5A, CCSER1, RBM6, MSI2, PIK3CA, GOLGA2, ZMYND11, DDI2,
TOM1L2, SDC1, CLTC, TCF12, PSMD2, PCDHB16, LLGL2, TSC22D2, DDX23, CMC2, TAF7, ESR1, RAD23A, BCAS3, SPC24, ARHGAP29, UBE4A, HSCB, UQCRH, AAGAB, CADPS2, NSD3, RNASE12, N4BP2L2, NSD2,
CCT6A, GSPT1, CCNY, GNB1, STRN3, JUND, GATAD2A, ZHX3, BRF1, CPSF1, KRT8, HECTD1, FAM222B, QPRT, RBFOX2, HOOK3, PLEKHH1, SLC39A10, TRAFD1, PSMD1, LMAN2, EEF1D, AKAP8L, TNPO2, RAB6A,
LPCAT3, TUBA1B, PTBP2, SRGAP1, CNOT10, MYO9A, ABL2, POFUT4, SMG5, SON, ATP1A4, SETD5, PRKCE, TUBB4B, ATOSA, DHX29, BMPR1A, PPP2R2A, KANTR, PPT1, SUPT5H, TGFB1, MRNIP, PAPSS1, TMCC1,
UBL4A, POTEF, MAP3K1, PER3, MYH14, FBXW7, ZNF217, EPB41, ZNF804B, WWOX, NECTIN2, ARID2, UGDH, SATB2, PHLPP2, SREBF2, DYRK1A, SLC24A3, S100A10, RAD21, RGS6, HSP90AA1, ABAT, ZMYM2, SFXN2,
NUP160, PBRM1, NPLOC4, KLHDC10, RABGAP1, PREPL, REEP3, AP1B1, DRAM1, SUPT16H, UBA52, TEAD1, CHD8, MDM2, GNAS, ATP11C, LARP1, FUBP3, KRT81, VTI1A, TRIO, NRIP1, ECPAS, RAB18, DTNBP1,
RDX, THAP12, TUBD1, SLC26A11, FNBP4, RFWD3, GLG1, PPIB, ATP1B1, LRP1B, SLC44A2, RBM14-RBM4, FARSA, ADCY9, CNOT6, STARD10, TMPRSS4, USP42, MEGF9, RCL1, LMBR1, PKD1, KDM5A, CDKN3, SLC30A5,
ANKS1B, CYP1B1, CD59, FTSJ3, PLCXD3, STK38, UBR5, TNFRSF11B, STX16, USP6NL, DUSP16, TXNDC12, TAX1BP1, ZCCHC7, ANKRD11, CALCOCO2, USP32, GBE1, DIDO1, SLC35E1, SULF2, SACK1B, PDE8A, CELF1, GPC6,
SSH2, STAT3, CDYL, NRG3, NARS2, BRWD1, TMEM164, NAPEPLD, POLR3C, ZFAND3, SYNRG, CTCF, BBLN, G2E3, HM13, CCT5, ZFR, NCK2, GGA3, RAPH1, TUBGCP2, ZNF787, RABEP1, P4HB, TIMP1,
GFRA1, TAPBP, KDM2B, PLXDC2, AGAP3, GIT2, TAOK1, PPP1R12A, CUX1, SRPK1, ANAPC10, CCNB1, MGAT4A, PSMD4, CDC42EP4, CRK, SIPA1L3, MALRD1, HADHA, ABCA5, PAN3, IGFBP5, KAT6A, ATP6AP2, CAPNS1,
USP8, ALCAM, CBX6, GREB1L, CAMK2G, KRT18, EIF4G3, TECR, DEAF1, RHOBTB3, PLOD2, PI4KB, TBK1, UBA5, VWA8, LNX2, ATRX, SLC19A2, SNTB2, EMC10, GNGT1, ZC3H14, ABTB2, TAOK2, SUGP2,
MBOAT7, USP33, CCAR1, HOOK2, SPTBN2, TOGARAM1, TRERF1, FAM174C, KIAA0513, MIA3, KIF21A, SCUBE2, RHOD, ABCC5, AKAP12, MBD5, SETD2, PRPF8, PACS1, DOP1A, STAM2, MAPK14, LRCH1, DNASE1, SETDB1,
CDK19, JAK1, NFE2L2, MAP7, DENND5A, VCP, PSPC1, ERCC1, THRB, FOXK2, GGPS1, KPNA4, BCAR1, IRF3, WASL, TMEM127, MRPS27, MED12, WWP1, REEP5, CUEDC1, HNRNPC, SLC38A10, ZYX, TBC1D9,
SLC35E3, ZBTB38, UBE2H, PRR14L, TRPC4AP, FBP1, UCHL5, FLOT1, ATP6AP1, EMC3, PPP6R3, CHLSN, PSMD11, ZMYM5, CORO1C, PLEKHM3, YWHAG, UBE2D2, UNK, LRRC37A3, HSD17B4, DNM1L, TMEM245, UBE2R2, CTDSPL2,
AAK1, CACNG4, RALGAPA1, YAP1, DOCK1, FOXO3, POGZ, ERBB4, CALU, SLC38A2, TNPO1, SPTLC1, STPG2, MRS2, TM9SF4, SHISA5, MAP3K2, REV3L, FGF12, RDH13, SLC35E2B, SYT7, PLEKHH3

Down-regulated or lower (499):
ABHD2, ACACA, ACSL3, ADAMTS17, ADGRG6, ADIPOR2, AGAP1, AGO3, AGR2, AK1, AKAP13, AKAP9, ANAPC4, ANK3, ANKRD28, ANLN, ANP32B, APBB2, APOD, APP, AREG, ARHGAP11B, ARMC9, ASAP2, ASH1L,
ATAD2, ATG10, ATL2, ATP5F1D, ATP5F1E, ATP8B1, ATP9A, ATXN2, B4GALT1, BAZ1B, BAZ2B, BCL2L1, BMP7, BOD1L1, BPTF, BRIP1, CADM1, CAMKK2, CAPZB, CASK, CAV1, CBX5, CCDC170, CCDC47, CCND1,
CD58, CDK4, CDK6, CELSR2, CENPB, CEP15, CERS6, CFAP44, CHD1, CLASP1, CMIP, CNNM2, COBLL1, COL4A5, COMMD10, COX4I1, COX6C, COX7A2, CREB1, CREB3L2, CRYBG1, CSAD, CSDE1, CSE1L, CTNNBIP1,
CYRIB, DCAF7, DENND1A, DENND1B, DERA, DHDDS, DIAPH1, DIAPH3, DLC1, DNMT3A, DNPEP, DOCK7, DSCAM, DSPP, DYNLL2, ECE1, EEF2, EEIG2, EHBP1, EIF3H, EIF4B, EIF4G1, EIF4G2, ENOX2, EPC2,
EPHA4, EPRS1, ERBB3, ESRP1, ESYT1, ETV6, EVI5, EVL, EXOC6, EXT1, EZR, FAF1, FAM117B, FAM13B, FANCC, FAU, FBXL17, FLNB, FMN1, FOCAD, FOXP1, FTH1, FUT8, FZR1, GABPB2,
GANAB, GAPDH, GNAQ, GOLGA4, GOLM2, GPS1, GREB1, GRID1, H2AZ2, H3-3B, HDAC8, HDGF, HDLBP, HECTD4, HIF1A, HIVEP3, HMCN1, HMGN1, HNRNPA1, HNRNPF, HSF1, IDH2, IFI6, IGF1R, IMMP2L,
INPP4B, INTS1, IQGAP1, IRS2, ITGB1, ITGB4, ITGB6, ITPRID2, JARID2, KATNIP, KBTBD2, KCMF1, KCNK6, KCTD3, KDELR1, KDM4B, KITLG, KLF6, KMT2C, KPNB1, LARGE1, LCOR, LDLR, LGALS3BP, LIMS1,
LNPEP, LOC112694756, LRBA, LRIF1, LRPAP1, LRRC58, LYPD6, MACF1, MAGI3, MAML3, MAN2C1, MAP2K4, MAP3K20, MAP3K5, MAP4, MAST4, MBD4, MBNL1, MCM10, MCM6, MCU, MECP2, MED12L, MED13L, METTL2A,
MFSD12, MGLL, MGMT, MICU2, MIDEAS, MKI67, MLEC, MPHOSPH8, MREG, MRFAP1, MRPL13, MRTFB, MTDH, MTMR1, MYADM, MYCBP2, MYL12A, MYO10, MYO1B, MYO5C, MYOF, N4BP3, NAALADL2, NACC1, NAP1L1,
NASP, NBAS, NCAM2, NCKAP5, NCOA2, NCOR2, NEBL, NECAB1, NFATC2IP, NFIB, NHP2, NIBAN2, NIN, NIPAL2, NLN, NOL7, NOLC1, NOP53, NOS1AP, NRBP1, NRCAM, NRP1, NSD1, NTN1, NUDT19,
NUDT3, NUFIP2, NUMA1, NUP210, NUP214, OGA, OSBPL1A, OXR1, PA2G4, PABPC1, PACS2, PAFAH1B1, PALLD, PARD6B, PARG, PARN, PATJ, PAWR, PBX3, PCLO, PCM1, PCNX2, PCNX4, PCSK6, PDIA3,
PDXK, PFKFB3, PFN1, PGR, PHACTR2, PHACTR4, PHF14, PHIP, PI4KA, PIK3R1, PIP4K2A, PITPNC1, PKN1, PKP4, PLCB1, PLXNA4, PMEPA1, PPP1R12B, PPP2R3C, PRAG1, PRDX2, PRKDC, PRLR, PRR11, PSMD12,
PSMD14, PTP4A2, PTPRA, PTPRK, PUS7, RAB10, RAB22A, RAB27A, RABGAP1L, RACK1, RANBP17, RAPGEF1, RBL1, RBM3, RC3H1, RCOR1, RERG, REST, RNASE1, RNF115, RNF149, ROCK2, RPL10A, RPL12, RPL13A,
RPL14, RPL15, RPL18, RPL23A, RPL26, RPL27A, RPL28, RPL29, RPL3, RPL30, RPL35, RPL35A, RPL36, RPL37, RPL37A, RPL39, RPL4, RPL7, RPL7A, RPL8, RPLP0, RPLP1, RPLP2, RPRD2, RPS12,
RPS15, RPS16, RPS17, RPS19, RPS2, RPS21, RPS23, RPS24, RPS25, RPS28, RPS29, RPS3, RPS4X, RPS5, RPS6, RPS8, RPS9, RPSA, RSF1, RSL1D1, RSL24D1, RXRA, SAE1, SAMD4B, SCAPER,
SCCPDH, SCD5, SDK1, SEC63, SECISBP2, SEMA3C, SEMA4D, SENP5, SENP6, SEPTIN6, SEPTIN9, SERBP1, SERPINA2, SET, SETX, SFMBT2, SGCG, SH3BGRL, SHISA9, SHLD2, SIDT1, SIL1, SIMC1, SLC12A9, SLC35D4,
SLC38A1, SLC39A6, SLC44A1, SLC4A7, SLC7A2, SLC7A5, SLX4IP, SMARCA5, SMARCD2, SMIM14, SMIM44, SMYD3, SNX17, SNX29, SNX4, SPECC1, SPICE1, SPIDR, SPOP, SPPL2A, SPRED2, SPTBN1, SRP72, SSB, STARD13,
STK24, STK4, SUCLG2, SUPT3H, SVIL, SYAP1, SYCP2, SYNE2, SYT1, SYT12, TANC2, TBC1D5, TCEAL4, TCF25, TENM3, TERF2IP, TET2, TEX10, TFDP2, TFF1, THADA, THBS1, TLN2, TMBIM6, TMEM150C,
TMEM44, TMEM64, TMPO, TMSB10, TMSB4X, TMX1, TNRC6B, TOM1L1, TOP2B, TPM3, TPR, TPT1, TPX2, TRIM44, TRIP11, TRPS1, TTC28, TTC7B, TUBB, TXNIP, U2SURP, UACA, UBE2K, UBXN7, UGGT1,
UHRF2, USP3, VGLL4, VMP1, VPS13D, VSIG10, WASHC5, WDFY3, WDHD1, WDPCP, WWC1, XRCC5, XRN1, YWHAE, ZC3H13, ZC3HAV1, ZER1, ZFP64, ZKSCAN1, ZMYND8, ZNF33A, ZNF652, ZNF736, ZNRF3

Gene list: MCF7 PCI-34051 1ΜM 24H
